LJP006 LNCAP 24H-JW-7-24-1-3.33
Homo sapiens, Enrichr library LINCS L1000 Chem Pert

Set type: genes differentially expressed after treatment with a drug or compound
Resource: https://clue.io/

Up-regulated or higher (59):
ABCC4 AMIGO2 BASP1 BEX4 BTBD3 CELF2 CFB CITED2 COLEC12 CST3 EID1 GATA3 GJA1 GOLGA8A GOLGA8B GSTT1 H2AC6 H2BC21 H2BC5 HBB IDS IDUA IGFBP7 IRS1 LAMA5
LDOC1 LRIG1 LXN MAN2B1 MARCKSL1 MLPH MZF1 NPEPL1 OBSL1 P4HTM PBX1 PDGFD PLCB4 PTGIS PTGS2 PTN RASSF2 SAT1 SELENBP1 SEMA3C SLC25A6 SLC39A6 SLC44A4 SLC6A8 SMAD3
SPATA20 SPOCK1 STK38L SUCLG2 TBX3 TFPI2 TNFAIP2 TPP1 VAV3

Down-regulated or lower (179):
KIF15, PKMYT1, CDK2, PHGDH, CDCA4, DSCC1, RAD51AP1, KLF10, RFWD3, HMGB2, TEX10, SPC25, DHFR, CENPF, LIG1, HMMR, RACGAP1, CDCA3, DTL, CYP1B1, AZGP1, ANP32E, RAD51, CDC25C, CKS2,
EZH2, CEP55, MCM10, BIRC5, CKS1B, GTSE1, SMC2, IGKC, H2AX, DONSON, SPAG5, CDC45, AURKB, CENPA, CDC25B, GINS4, PTTG1, BUB1, CDC6, TIMELESS, CDT1, PELI1, PRC1, FANCI, PLK4,
KIF20A, POLA2, UBE2C, MSH2, FABP7, SKP2, DDIT4, KPNA2, CCNB2, CDKN3, HOXC6, TYMS, MELK, RFC3, CDC25A, ATAD2, MYBL2, LMO4, GMNN, CENPU, MCM6, KIF18B, EBP, LBR, GINS1,
PCK2, BRCA1, NEK2, ORC6, ME1, YKT6, NDC80, BLM, EXO1, PCLAF, AKR1C3, DLGAP5, DIO1, FEN1, USP1, RGS1, NFIB, NCAPH, ZWINT, NEMP1, CARHSP1, ZWILCH, PSAT1, MCM7, RNASEH2A,
CHEK1, SHCBP1, RRM1, CCNA2, NCAPG2, LPL, CXCL12, MAD2L1, FANCG, ESPL1, UGT2B28, RFC5, TK1, NCAPG, TACC3, PLK1, TPX2, MCM2, CHEK2, OIP5, CDCA8, CCDC86, SPP1, GINS2, DEPDC1,
NIBAN1, MCM5, WASHC4, RRM2, TBC1D31, KIF11, VRK1, KIF4A, ASPM, MCM4, SPTBN1, IL13RA2, EIF4EBP1, NQO1, CIT, CCNE2, TMPO, NEIL3, RFC4, AKR1B10, POLE2, FOXM1, CDK1, ECT2, AQP3,
CDC20, KIF23, TRIP13, HJURP, PMAIP1, ARHGEF2, PRIM1, MCM3, AKR1C2, MTHFD2, APOBEC3B, RFC2, AKR1C1, NUSAP1, STMN1, HELLS, TTK, H4C3, LMNB1, IGF2BP3, UBE2S, MKI67, SMC4, NUDT1, BUB1B,
DDB2, TOP2A, PBK, ASF1B
